# PPIC

Organism: Homo sapiens
Source: CM4AI KOLF21J CRISPRi Gene Perturbation Atlas, Harmonizome

Up-regulated genes (231):
FABP12, SCGN, DUS4L, ASB4, LCP1, LMTK2, ARRDC2, LMO3, SIM2, EMC7, BTNL8, SPATC1, SPNS3, FAM43B, BCAT2, GSDME, SLC25A33, UTS2B, CLDN3, CARD10, PRR4, RNF17, DMRT1, MTMR11, GBA3,
SERPINB3, TEX13A, AKAP11, FOXD1, MS4A4A, FRMPD2, DOCK8, C3orf80, PNOC, PITX3, ABCG8, SLC23A3, RAB6C, KCNF1, PLA2G2A, IL36G, ZNF541, PATE1, PENK, CATSPERZ, SLFN11, TEX9, MFSD8, GPN3, CFAP299,
ZEB2, LGALS14, GMNC, SPAG8, ABCA8, RNF220, ALKBH2, TNFSF15, TDRD6, ATP1A4, RNF113B, SLC26A1, LY96, ABCC9, SRD5A2, TMEM132D, H2BK1, HGD, C2CD4D, COPG2, PCDHB8, HDAC4, TRIM77, CD28, ARL13A,
SMPX, FMO2, CFAP276, TMEM176B, CHRM4, CLCN1, SLC38A8, ZDHHC11B, CLK2, MANSC4, LMX1A, PRSS50, MRPL15, CHIC2, ELAVL4, B4GALNT1, SSTR1, ZBTB16, ENTPD3, FOXE3, SLC36A3, S100A12, GNLY, ETV3L, ASCL2,
DLK2, EPHB3, PGA5, C3orf22, TMPRSS3, PRTN3, CCR6, MRM1, ZMYND12, FAM209A, ERFE, TMPRSS13, IMPG2, LY6G5C, MSX2, GGT5, LRRC74B, SPATA31H1, STAB1, SLC1A5, MYBPC3, OPRK1, MACROH2A1, NANOS2, HIGD2B,
CD160, VSTM1, UPK1A, PAGE2B, KRT14, TBX3, RTN4RL1, ESR1, RBM44, MAMLD1, SPOCK2, PIWIL3, AGR3, SLC35D3, NKPD1, FRAT2, GAPDHS, ALDH8A1, CDCP2, UPP1, OR2AG1, FMNL1, SDR9C7, TAFA3, SPINT4,
CEP162, MEIG1, DPRX, USP17L7, TGM4, ADORA3, CLEC19A, RAB6D, LRRIQ3, SSTR5, COPZ2, DYNLT2B, GSDMC, NTPCR, SELENOV, SUPT20HL2, PAX4, SLC12A3, SCRT2, GALNT15, SAPCD1, CCL25, P2RX2, ERAS, CLEC2L,
PRR22, SCNN1B, MYL3, B3GNT3, DHX57, DHRS1, FSHR, SLC30A4, CSPG4, MARCOL, ISM2, LRRK2, PTGIR, SLX1A, VN1R1, APOC4, STAB2, MYH1, TMPPE, DLX4, OVOL1, DNAAF4, COL11A2, KLK11, HPX,
LOC128125816, SYT5, PRAP1, CFB, CBARP, NGLY1, LTK, NAB2, FNDC7, LY6G6F, FAM110B, TMEM86B, KCNJ5, HTR1E, BTLA, MUC20, CST11, MS4A15, PMCH, DYRK3, SLC15A5, CHI3L2, ZNF850, LRCOL1, GCM2,
COIL, SULT1C2, TBXA2R, GNG13, CAPN8, FDX2
